Gene set: Chlorhexidine (diacetate)_SNU-423
Species: Homo sapiens
Database: Harmonizome dataset Tahoe Therapeutics Tahoe 100M Perturbation Atlas
Description: Chlorhexidine (diacetate) perturbation in SNU-423 cell line (Tahoe Therapeutics)
Set type: drug perturbation
Association: gene-drug perturbation associations by differential expression of gene following drug perturbation
Measurement: gene expression by RNA-seq

Increased expression (100):
- IGFN1 (immunoglobulin like and fibronectin type III domain containing 1)
- DCBLD2 (discoidin, CUB and LCCL domain containing 2)
- NAMPT (nicotinamide phosphoribosyltransferase)
- TRIO (trio Rho guanine nucleotide exchange factor)
- MYH9 (myosin heavy chain 9)
- NDRG1 (N-myc downstream regulated 1)
- FNDC3B (fibronectin type III domain containing 3B)
- ELL2 (elongation factor for RNA polymerase II 2)
- FN1 (fibronectin 1)
- DST (dystonin)
- CD44 (CD44 molecule (IN blood group))
- ARRDC3 (arrestin domain containing 3)
- CADM1 (cell adhesion molecule 1)
- SOD2 (superoxide dismutase 2)
- GBE1 (1,4-alpha-glucan branching enzyme 1)
- SPARC (secreted protein acidic and cysteine rich)
- UGCG (UDP-glucose ceramide glucosyltransferase)
- CALR (calreticulin)
- COL6A3 (collagen type VI alpha 3 chain)
- ZNF292 (zinc finger protein 292)
- PLOD2 (procollagen-lysine,2-oxoglutarate 5-dioxygenase 2)
- TENT5A (terminal nucleotidyltransferase 5A)
- ZMIZ1 (zinc finger MIZ-type containing 1)
- SMAD3 (SMAD family member 3)
- PPARD (peroxisome proliferator activated receptor delta)
- P4HA1 (prolyl 4-hydroxylase subunit alpha 1)
- SPTBN1 (spectrin beta, non-erythrocytic 1)
- BASP1 (brain abundant membrane attached signal protein 1)
- PRELID2 (PRELI domain containing 2)
- STC1 (stanniocalcin 1)
- RPS12 (ribosomal protein S12)
- NAV2 (neuron navigator 2)
- STAT1 (signal transducer and activator of transcription 1)
- UBA6 (ubiquitin like modifier activating enzyme 6)
- EXT1 (exostosin glycosyltransferase 1)
- FLNB (filamin B)
- SERPINE1 (serpin family E member 1)
- HIF1A (hypoxia inducible factor 1 subunit alpha)
- HNRNPA1 (heterogeneous nuclear ribonucleoprotein A1)
- PABPC1 (poly(A) binding protein cytoplasmic 1)
- KCNMA1 (potassium calcium-activated channel subfamily M alpha 1)
- GLIS3 (GLIS family zinc finger 3)
- ITGB1 (integrin subunit beta 1)
- CTNNB1 (catenin beta 1)
- FMNL2 (formin like 2)
- B2M (beta-2-microglobulin)
- GRIN2A (glutamate ionotropic receptor NMDA type subunit 2A)
- PDE10A (phosphodiesterase 10A)
- YEATS2 (YEATS domain containing 2)
- CDK19 (cyclin dependent kinase 19)
- HLA-B (major histocompatibility complex, class I, B)
- ITGA2 (integrin subunit alpha 2)
- PAG1 (phosphoprotein membrane anchor with glycosphingolipid microdomains 1)
- OGA (O-GlcNAcase)
- IQCJ-SCHIP1 (IQCJ-SCHIP1 readthrough)
- HIVEP2 (HIVEP zinc finger 2)
- DUSP5 (dual specificity phosphatase 5)
- GALNT2 (polypeptide N-acetylgalactosaminyltransferase 2)
- TFPI (tissue factor pathway inhibitor)
- RBMS3 (RNA binding motif single stranded interacting protein 3)
- HLA-A (major histocompatibility complex, class I, A)
- ATXN1 (ataxin 1)
- EFNA5 (ephrin A5)
- INHBA (inhibin subunit beta A)
- ADM (adrenomedullin)
- FHIP1A (FHF complex subunit HOOK interacting protein 1A)
- MCL1 (MCL1 apoptosis regulator, BCL2 family member)
- RAD51B (RAD51 paralog B)
- MACF1 (microtubule actin crosslinking factor 1)
- TGFBI (transforming growth factor beta induced)
- ESYT2 (extended synaptotagmin 2)
- ANLN (anillin, actin binding protein)
- PTPN12 (protein tyrosine phosphatase non-receptor type 12)
- KIRREL1 (kirre like nephrin family adhesion molecule 1)
- DENND5A (DENN domain containing 5A)
- KLF7 (KLF transcription factor 7)
- CEP250 (centrosomal protein 250)
- PITPNC1 (phosphatidylinositol transfer protein cytoplasmic 1)
- IMMP2L (inner mitochondrial membrane peptidase subunit 2)
- BCLAF1 (BCL2 associated transcription factor 1)
- DOCK5 (dedicator of cytokinesis 5)
- RASA2 (RAS p21 protein activator 2)
- RBPJ (recombination signal binding protein for immunoglobulin kappa J region)
- RUNX1 (RUNX family transcription factor 1)
- AFDN (afadin, adherens junction formation factor)
- ERO1A (endoplasmic reticulum oxidoreductase 1 alpha)
- B4GALT5 (beta-1,4-galactosyltransferase 5)
- TPM3 (tropomyosin 3)
- KDM2A (lysine demethylase 2A)
- ABTB3 (ankyrin repeat and BTB domain containing 3)
- KLF6 (KLF transcription factor 6)
- VCAN (versican)
- SPAG9 (sperm associated antigen 9)
- NHS (NHS actin remodeling regulator)
- STC2 (stanniocalcin 2)
- TNIP1 (TNFAIP3 interacting protein 1)
- TSC22D2 (TSC22 domain family member 2)
- CD59 (CD59 molecule (CD59 blood group))
- NPEPPS (aminopeptidase puromycin sensitive)
- LDHA (lactate dehydrogenase A)

Decreased expression (100):
MT2A, GAPDH, FTH1, VIM, VCL, SCD, IGFBP3, MARCKS, AHNAK, PNRC1, MT1E, FTL, RPS6, IER3, MT1X, IFIT3, AKAP12, SLC38A2, FRMD4A, EIF1, TMSB4X, DIAPH2, PALLD, GOLGB1, TKT,
MAP1B, GNAS, INTS6, PTPRK, HSPA5, ACTG1, RPLP1, GPC6, LOC112694756, RRBP1, IFI16, MAP4, QKI, DEK, TUBB, ZBTB20, RPS24, IARS1, TAX1BP1, ETS1, TBL1X, PARP14, NABP1, GARS1, HSP90B1,
MORF4L2, ARID1B, KYNU, PKM, SQSTM1, SLC38A1, CANX, RPL28, VDAC1, CAVIN1, XPOT, YWHAZ, MT1G, CENPF, PHF3, HDLBP, RPL14, SMAD2, ZC3H11A, XIAP, SENP6, XAF1, NIPBL, ATF4, GOLGA3,
EIF4G3, IRF2BP2, CLIP1, KLHL24, HSPD1, IFIT2, RTN3, TRPC4AP, TOP2A, SLC30A1, BICC1, ZNF609, RPS4X, INSIG1, CTSD, RPL19, UBC, RHOBTB3, TXNRD1, BTG1, BRD2, DDIT3, ABCA1, AAK1, SH3PXD2B
